# LJP006 HS578T 24H-alvocidib-0.37

Organism: Homo sapiens
Source: Enrichr library LINCS L1000 Chem Pert
Set type: genes differentially expressed after treatment with a drug or compound
Resource: https://clue.io/

Up-regulated or higher (144):
- ESR1 (estrogen receptor 1)
- LOC100505650
- FAM149A (family with sequence similarity 149 member A)
- CHMP4A (charged multivesicular body protein 4A)
- RBP4 (retinol binding protein 4)
- CD4 (CD4 molecule)
- MFAP3L (microfibril associated protein 3 like)
- ST6GALNAC5 (ST6 N-acetylgalactosaminide alpha-2,6-sialyltransferase 5)
- FYB1 (FYN binding protein 1)
- S100A2 (S100 calcium binding protein A2)
- BTG2 (BTG anti-proliferation factor 2)
- NUP210 (nucleoporin 210)
- TPD52 (tumor protein D52)
- ALOX5 (arachidonate 5-lipoxygenase)
- CREB1 (cAMP responsive element binding protein 1)
- CPE (carboxypeptidase E)
- PDE9A (phosphodiesterase 9A)
- FOS (Fos proto-oncogene, AP-1 transcription factor subunit)
- IL18 (interleukin 18)
- SLC6A8 (solute carrier family 6 member 8)
- HLA-DQB1 (major histocompatibility complex, class II, DQ beta 1)
- NR4A1 (nuclear receptor subfamily 4 group A member 1)
- FCER1G (Fc epsilon receptor Ig)
- C3 (complement C3)
- SCNN1A (sodium channel epithelial 1 subunit alpha)
- RAB25 (RAB25, member RAS oncogene family)
- IER3 (immediate early response 3)
- AQP1 (aquaporin 1 (Colton blood group))
- PCOLCE2 (procollagen C-endopeptidase enhancer 2)
- PRKAR2B (protein kinase cAMP-dependent type II regulatory subunit beta)
- ATF3 (activating transcription factor 3)
- GPNMB (glycoprotein nmb)
- GNAI1 (G protein subunit alpha i1)
- BIK (BCL2 interacting killer)
- OLR1 (oxidized low density lipoprotein receptor 1)
- ITM2C (integral membrane protein 2C)
- MXRA5 (matrix remodeling associated 5)
- FOSB (FosB proto-oncogene, AP-1 transcription factor subunit)
- PLN (phospholamban)
- CXADR (CXADR cell adhesion molecule)
- CD9 (CD9 molecule)
- FBLN1 (fibulin 1)
- SPON1 (spondin 1)
- RPL31 (ribosomal protein L31)
- C2CD2L (C2CD2 like)
- EXPH5 (exophilin 5)
- TPP1 (tripeptidyl peptidase 1)
- HGF (hepatocyte growth factor)
- F11R (F11 receptor)
- BLNK (B cell linker)
- F13A1 (coagulation factor XIII A chain)
- CCL20 (C-C motif chemokine ligand 20)
- CILP (cartilage intermediate layer protein)
- CLEC7A (C-type lectin domain containing 7A)
- ERBB4 (erb-b2 receptor tyrosine kinase 4)
- PLBD1 (phospholipase B domain containing 1)
- COL4A6 (collagen type IV alpha 6 chain)
- PARP8 (poly(ADP-ribose) polymerase family member 8)
- CD84 (CD84 molecule)
- RARRES2 (retinoic acid receptor responder 2)
- CYBB (cytochrome b-245 beta chain)
- ZNF331 (zinc finger protein 331)
- SLC39A4 (solute carrier family 39 member 4)
- COL11A1 (collagen type XI alpha 1 chain)
- PRKCQ (protein kinase C theta)
- FBP1 (fructose-bisphosphatase 1)
- TUSC3 (tumor suppressor candidate 3)
- CSF1R (colony stimulating factor 1 receptor)
- GPC4 (glypican 4)
- PCDH7 (protocadherin 7)
- CFB (complement factor B)
- WFDC2 (WAP four-disulfide core domain 2)
- GPR37 (G protein-coupled receptor 37)
- EGR1 (early growth response 1)
- PERP (p53 apoptosis effector related to PMP22)
- C7 (complement C7)
- TMEM231 (transmembrane protein 231)
- MOXD1 (monooxygenase DBH like 1)
- RNF130 (ring finger protein 130)
- COL4A5 (collagen type IV alpha 5 chain)
- CD2 (CD2 molecule)
- FRY (FRY microtubule binding protein)
- VAV3 (vav guanine nucleotide exchange factor 3)
- SERPINF1 (serpin family F member 1)
- LAMP3 (lysosome associated membrane protein 3)
- ADH1B (alcohol dehydrogenase 1B (class I), beta polypeptide)
- PLLP (plasmolipin)
- FGFR3 (fibroblast growth factor receptor 3)
- KNG1 (kininogen 1)
- ALDH5A1 (aldehyde dehydrogenase 5 family member A1)
- PTGDS (prostaglandin D2 synthase)
- ME1 (malic enzyme 1)
- BCL11A (BCL11 transcription factor A)
- DHRS2 (dehydrogenase/reductase 2)
- AOC3 (amine oxidase copper containing 3)
- FGL2 (fibrinogen like 2)
- KRAS (KRas proto-oncogene, GTPase)
- S100A9 (S100 calcium binding protein A9)
- IL7R (interleukin 7 receptor)
- CNPY3 (canopy FGF signaling regulator 3)
- CTSV (cathepsin V)
- ASPN (asporin)
- TNFSF10 (TNF superfamily member 10)
- CADM1 (cell adhesion molecule 1)
- PLEKHA5 (pleckstrin homology domain containing A5)
- VSIG4 (V-set and immunoglobulin domain containing 4)
- NR4A2 (nuclear receptor subfamily 4 group A member 2)
- TSPAN7 (tetraspanin 7)
- STK38L (serine/threonine kinase 38 like)
- AMIGO2 (adhesion molecule with Ig like domain 2)
- TYROBP (transmembrane immune signaling adaptor TYROBP)
- KIF5C (kinesin family member 5C)
- TFPI2 (tissue factor pathway inhibitor 2)
- PGGHG (protein-glucosylgalactosylhydroxylysine glucosidase)
- ASRGL1 (asparaginase and isoaspartyl peptidase 1)
- SELENOP (selenoprotein P)
- XIST (X inactive specific transcript)
- LTBP1 (latent transforming growth factor beta binding protein 1)
- SEPTIN6 (septin 6)
- GULP1 (GULP PTB domain containing engulfment adaptor 1)
- STAP2 (signal transducing adaptor family member 2)
- RGS10 (regulator of G protein signaling 10)
- EGFL6 (EGF like domain multiple 6)
- TPD52L1 (TPD52 like 1)
- CPVL (carboxypeptidase vitellogenic like)
- GPM6A (glycoprotein M6A)
- EGR3 (early growth response 3)
- SERINC5 (serine incorporator 5)
- AQP3 (aquaporin 3 (Gill blood group))
- SORL1 (sortilin related receptor 1)
- MBP (myelin basic protein)
- S100A8 (S100 calcium binding protein A8)
- MAOA (monoamine oxidase A)
- IDS (iduronate 2-sulfatase)
- GUCY1A1 (guanylate cyclase 1 soluble subunit alpha 1)
- WASF1 (WASP family member 1)
- GRB14 (growth factor receptor bound protein 14)
- CFD (complement factor D)
- SINHCAF (SIN3-HDAC complex associated factor)
- SYNGR2 (synaptogyrin 2)
- SLC35F2 (solute carrier family 35 member F2)
- NCF2 (neutrophil cytosolic factor 2)
- SERPING1 (serpin family G member 1)
- IL13RA2 (interleukin 13 receptor subunit alpha 2)

Down-regulated or lower (89):
ABCF3 AKR1B10 ALDH1A1 ARHGAP29 ARHGEF2 BLVRA BTG1 CALML5 CCNA2 CD24 CDC20 CSE1L DDIT4 DDX3Y DNAJA1 DNAJB1 EZH2 FABP7 FOSL1 G3BP1 GABRP GRB10 GUSBP11 HMGCS1 HOXC6
HSPA1A HSPA5 HSPA8 HSPH1 ID1 IGHM IGKC IGKV1-5 IGKV4-1 IGLJ3 IGLV2-23 JAK1 JCHAIN KEAP1 KIF20A KRT6B LDLR LIMA1 LMNA MARCKS MARCKSL1 MKNK2 MYBPC1 MYO10 NRN1
NUP62 PCNA PEF1 PEX11A PLIN2 PLK1 POU2AF1 PSMG1 PTTG1 PTX3 RAE1 RAPGEF2 RASA1 RFTN1 RPS4Y1 SCAND1 SERPINB2 SMAD3 SNAI2 SNAP25 SOX9 TBX3 TFF1 TFG TIMM9
TM4SF1 TPX2 TRAM2 TRAPPC3 TXLNA TYMS U2AF1 UBE2C UBE2S USP1 VEGFA WNT5A XBP1 ZIC1
